# Tr1 Tneg Leishmania Donovani-Infected GSE139933 1

Organism: Mus musculus
Source: Enrichr library RNAseq Automatic GEO Signatures Mouse
Set type: genes differentially expressed between conditions of a GEO RNA-seq study

Up-regulated or higher (249):
Gnptab, Asb2, Picalm, Rsl1, Eef1a2, RP23-99B10.5, GM10038, Xaf1, Serpina3f, Gm10259, Rgs1, Gm11425, Lrba, Niban1, Tbc1d9b, Krt18, Gm11875, Tigit, Cd4, Tmbim1, Cd40, Il10, Gm5513, Egln3, Zfp862-ps,
Hnrnpll, Krt8, Csf1, Gm5805, Tmem254, Tuba3b, Slc25a24, Maf, H4c14, Prdm1, Rab11fip1, Dgat1, Mxd1, Gm10036, Cdkn1a, Blk, Myo1e, Myo1c, H1f0, H2bc1, Lars2, Top2a, Aldoart2, Tyk2, Ctsb, Cdk6,
Tjp2, Enox2, Ighm, Farp1, Casd1, Tmem154, Ptprj, Tnfrsf18, Gm9436, Cd74, Gm8318, Tnfrsf13b, Socs2, Bcar3, Nkg7, Arhgap25, Nt5e, Rps19-ps9, Itgb8, H2-Eb1, Hip1r, Igkc, Gm6136, Eea1, Coro2a,
Fgl2, Podnl1, Entpd1, Osbpl3, Baz1a, Ostf1, Gm19013, Cxcr6, Pde6a, Ccr5, Rpl34-ps1, Sdcbp2, Dus2, Ciita, Ighv11-2, Igha, Atp2b4, Flot1, Xdh, Gm5851, Gm29668, Capg, Ifi211, Tnfrsf4, Hexb,
Ccl5, Rhoc, Gm29228, Castor2, Gcg, Cep250, Pik3cd, Gm9294, Itgav, Ccr2, Inppl1, Areg, Igkv9-120, Plxnb1, Dnase1l3, Npffr1, Stx11, Tmem38b, Plagl1, Lamc1, Zbtb46, Cyfip1, Trps1, Spry2, Gzmb,
Nfia, Ttc39c, Fam20a, Atxn7l1, Il10ra, Atosb, Eva1b, Myh9, Bhlhe40, Lgals1, Ntng2, Agpat4, Tpbg, Slc22a15, Tk1, Krt7, Alcam, Gm13408, Scd1, Irf1, Lilrb4a, Iglc1, Gm12593, Nsmf, Ssh1,
Runx2, Cemip2, S100a4, Pdcd1, Frmd8, Cd19, Cep19, Foxp3, Cnn2, Snx9, Trim14, Plek, Igkv1-135, Lgals3, Ppp1r18, Shkbp1, Gm8337, Gm5915, Nfil3, Ncmap, Gm12503, Gm12912, Abca7, Trpm4, Gm12461,
Wdr7, Coro7, Lilrb4b, H2bc27, Gm8292, Ctla4, Cxcr5, H2af-ps2, Ikzf2, Mif4gd, Gvin1, Rgs16, Myo1f, Itgal, Ctdsp2, Gm5643, N4bp3, Traf1, Adam19, Igkv1-117, Havcr2, H4c12, Tmem163, Gm13246, Plekha2,
Eml2, Map7d2, H3f4, Jchain, Pmaip1, Serpina3g, Cysltr2, H3c13, Pkp3, Capn2, S100a6, Socs3, Prkca, Ca5b, Ahnak, Gm16297, Cybb, Dlg2, Gm15937, Zbtb38, Gm5869, Il21, Wdfy4, Rhobtb3, Ehbp1l1,
Ttn, Cd3g, Endod1, Rasa1, Sec11c, Gm14892, Elk3, Irf5, Lag3, Krt15, Rpl10l, N4bp1, Atxn1, H2bc3, Gprin3, Casp1, Gcnt1, Krt19, Apaf1, Arap1, Man2b2, Adap1, H4c17

Down-regulated or lower (250):
Lrrfip1, Mrpl35, Eef2, Tnfrsf26, Arhgap29, Npm1, Ankrd50, Setmar, Gbp11, Rps15a-ps7, Rps18, Rpl7, Camkk1, Pars2, Gm10273, Rpl4, Trmt112, Cd69, Crabp2, Igtp, Rps13, Umps, Nbdy, Gm7027, Rpl19,
ADSS, Rps23-ps1, Gk5, Tfrc, Kat2b, Max, Dgat2, Sesn3, Mrps14, Pdlim1, Srm, Pag1, Tacc2, Tdrp, Gm15427, Mex3a, Pik3ip1, Actn1, Arl15, Nr2c1, Rplp1, Itm2a, Bach1, Rps26, Gm8741,
Ndrg1, Kti12, Icam5, Plaur, Rpl10-ps3, Cd40lg, Calr, Dennd2c, Sell, Mospd1, Caprin2, Mbp, Rps20, Rps23, Slc25a10, Slc30a4, Gm8203, Atp1b1, Bcl2l11, Agfg2, Rpl28, Rpl35rt, Prnp, Fpgs, Rps28,
Ifit3b, Sh2b3, Rps21, Acox1, Tpt1, Ckb, Whrn, Slc35a5, Rpl26, Dapk1, Znrf2, Dtd2, Ahcyl2, Lyrm4, Rpl36a, Naaa, Flvcr1, Frat2, Prag1, Oasl1, Nefh, Rps27a, Cnn3, Ganc, Rusc1,
Tcf7, Il1rap, Rpl18, Ankrd23, Imp3, Rpl17-ps5, Rnps1, Gm21811, Tmem41a, Rpl35a, Sipa1l2, Zfp281, Rps16, Rpl9, B3gnt2, Rpl8, Aldh1b1, Uba52rt, Zfp39, Rrn3, Rps14, Tspan9, Myc, Axin2, Rgmb,
Rpl31, Zscan18, Rplp2, 2610318N02Rik, Hmgn5, Ddx21, Rps29, Rps27, Ddx20, Rps6-ps4, Bloc1s4, Uqcrfs1, Rgcc, Rgs10, Rpl18a, Atp6-ps, Las1l, Cnot11, Rpl39-ps1, Nedd4l, GM28048, Baiap2, Coa8, Slc16a10, 2410004B18Rik,
Tuba4a, Trim32, Gm9794, Gm10275, Lonrf1, Hsp90aa1, Uros, Epb41, Gpat3, Hectd2, Shld2, Ralb, Ablim1, Ccr7, Nsmce3, Cgas, Golt1b, Enc1, Hnrnpa0, Gm10108, Gpr65, Hs6st1, Gm15500, Eif3j1, Csrp2,
Dock11, Rps7, Rps11, Vipr1, Gbp9, Rps4x, Txnrd1, Rpl23a, Map4k4, Rplp0, Uap1, Dnajb9, Nfkbid, Rps9, Nucleolin, Amz1, Xkrx, Ypel2, Sh3pxd2a, Rps15, Rps24, Lef1, Mrpl48, Rcan1, Rps17,
Ctsl, Mrpl30, Gm7536, Dtx4, Rpl3, Lad1, Gm12185, Evpl, Cry1, Rps15a-ps6, Polr1c, Hs3st3b1, Hsp90ab1, Borcs5, Myo10, C1qbp, Nop58, Rpl32, Epop, Bbs12, Gm1818, Krt10, Rps15a, Pigc, Gbp4,
Galnt10, Neto2, Rps5, Pdxk, Rpl37a, Cd24a, Trim28, Map1lc3a, Satb1, Tmem131l, Lonrf3, Sco2, Zfp112, Cox7a2l, Serpini1, Septin6, Rpl13a, Bloc1s5, St3gal1, Fam107b, Ifi47, Rps16-ps2, Cd9, Rps3a1, Gm9843

Study: GSE139933
